Organism: Homo sapiens
Source: Harmonizome dataset Tahoe Therapeutics Tahoe 100M Perturbation Atlas
Set type: drug perturbation
Association: gene-drug perturbation associations by differential expression of gene following drug perturbation
Measurement: gene expression by RNA-seq

Increased expression (100):
COL6A3, MYH9, HSP90B1, FTH1, HSPA5, AHNAK, SOD2, PDIA4, NAMPT, KYNU, NDRG1, ERRFI1, STC1, FAM13A, ELL2, HIP1, SPTBN1, FNDC3B, CXCL8, HOOK2, ZNF292, PLEC, SDC4, EEF2, ITGA2,
CRIM1, CANX, CADM1, SFTPA2, FLNA, ARRDC3, HDLBP, TTC3, OGA, UBE2H, IQGAP1, FNDC3A, AKAP9, SEC24D, MEF2A, ANO6, ECE1, ESYT2, SLC2A3, COPB1, SLC2A1, RND3, MYOF, SPAG9, LOC112694756,
COL6A1, PPP1R15A, ZNF395, IRF1, ZSWIM6, RNF24, DSCAM, APP, PDLIM5, HSP90AB1, NFAT5, KCNMA1, DPYSL2, SMAD3, HIVEP2, KMT2E, SHB, SSBP2, ERO1A, SEC31A, XPO1, MACF1, HNRNPA2B1, GPBP1, NPM1,
ARFGEF2, BZW1, ATP2B1, NEDD4L, EMP1, TNFRSF10B, PFKP, GCC2, ASPH, COPA, RICTOR, DDIT4, TRIO, TXNRD1, PAPOLA, CLINT1, PJA2, RLF, CCDC47, IGF2BP3, EEF1A1, TRA2A, GOLGA4, SLC6A6, MBNL2

Decreased expression (100):
- TMSB10 (thymosin beta 10)
- VIM (vimentin)
- SPARC (secreted protein acidic and cysteine rich)
- MT2A (metallothionein 2A)
- TGFBI (transforming growth factor beta induced)
- HLA-B (major histocompatibility complex, class I, B)
- MT1X (metallothionein 1X)
- POTEF (POTE ankyrin domain family member F)
- TMEM158 (transmembrane protein 158)
- COL1A1 (collagen type I alpha 1 chain)
- F3 (coagulation factor III, tissue factor)
- COL1A2 (collagen type I alpha 2 chain)
- SERPINE1 (serpin family E member 1)
- ENO1 (enolase 1)
- PRSS23 (serine protease 23)
- FTL (ferritin light chain)
- B2M (beta-2-microglobulin)
- TPM1 (tropomyosin 1)
- CALD1 (caldesmon 1)
- PTPN12 (protein tyrosine phosphatase non-receptor type 12)
- S100A9 (S100 calcium binding protein A9)
- SERPINE2 (serpin family E member 2)
- GAPDH (glyceraldehyde-3-phosphate dehydrogenase)
- DCBLD2 (discoidin, CUB and LCCL domain containing 2)
- S100A6 (S100 calcium binding protein A6)
- SLPI (secretory leukocyte peptidase inhibitor)
- PFN1 (profilin 1)
- TUBA1B (tubulin alpha 1b)
- IGFBP3 (insulin like growth factor binding protein 3)
- TIMP1 (TIMP metallopeptidase inhibitor 1)
- SEPTIN7 (septin 7)
- RPL35A (ribosomal protein L35a)
- VDAC1 (voltage dependent anion channel 1)
- LGALS1 (galectin 1)
- NUCKS1 (nuclear casein kinase and cyclin dependent kinase substrate 1)
- MARCKS (myristoylated alanine rich protein kinase C substrate)
- KAZN (kazrin, periplakin interacting protein)
- PTMA (prothymosin alpha)
- ZC3HAV1 (zinc finger CCCH-type containing, antiviral 1)
- MAP1B (microtubule associated protein 1B)
- PKM (pyruvate kinase M1/2)
- TFPI2 (tissue factor pathway inhibitor 2)
- NAV1 (neuron navigator 1)
- LMNA (lamin A/C)
- HMGA2 (high mobility group AT-hook 2)
- PLOD1 (procollagen-lysine,2-oxoglutarate 5-dioxygenase 1)
- RBMS3 (RNA binding motif single stranded interacting protein 3)
- RPS21 (ribosomal protein S21)
- ROS1 (ROS proto-oncogene 1, receptor tyrosine kinase)
- RPL31 (ribosomal protein L31)
- TPT1 (tumor protein, translationally-controlled 1)
- SH3BGRL3 (SH3 domain binding glutamate rich protein like 3)
- TUBB (tubulin beta class I)
- RTN4 (reticulon 4)
- HLA-A (major histocompatibility complex, class I, A)
- PTN (pleiotrophin)
- YWHAB (tyrosine 3-monooxygenase/tryptophan 5-monooxygenase activation protein beta)
- SMIM44 (small integral membrane protein 44)
- ENO2 (enolase 2)
- MYADM (myeloid associated differentiation marker)
- PHLDA1 (pleckstrin homology like domain family A member 1)
- LAMB1 (laminin subunit beta 1)
- BCAT1 (branched chain amino acid transaminase 1)
- CAMK2N1 (calcium/calmodulin dependent protein kinase II inhibitor 1)
- VCL (vinculin)
- FRMD4A (FERM domain containing 4A)
- CST3 (cystatin C)
- LDHA (lactate dehydrogenase A)
- CYB5R3 (cytochrome b5 reductase 3)
- ARF4 (ARF GTPase 4)
- RAB7A (RAB7A, member RAS oncogene family)
- CAP1 (cyclase associated actin cytoskeleton regulatory protein 1)
- CLMP (CXADR like cell adhesion molecule)
- TAGLN2 (transgelin 2)
- FN1 (fibronectin 1)
- TMSB4X (thymosin beta 4 X-linked)
- TMEM165 (transmembrane protein 165)
- BRD4 (bromodomain containing 4)
- CDH13 (cadherin 13)
- SEC61G (SEC61 translocon subunit gamma)
- ERGIC1 (endoplasmic reticulum-golgi intermediate compartment 1)
- RPS8 (ribosomal protein S8)
- RPL27A (ribosomal protein L27a)
- ACTG1 (actin gamma 1)
- HSPB1 (heat shock protein family B (small) member 1)
- CDK6 (cyclin dependent kinase 6)
- TPM4 (tropomyosin 4)
- ZFP36L1 (ZFP36 like 1 zinc finger CCCH-type)
- RRBP1 (ribosome binding protein 1)
- GARS1 (glycyl-tRNA synthetase 1)
- RBM25 (RNA binding motif protein 25)
- RPLP1 (ribosomal protein lateral stalk subunit P1)
- ANKRD12 (ankyrin repeat domain 12)
- COL7A1 (collagen type VII alpha 1 chain)
- CHD9 (chromodomain helicase DNA binding protein 9)
- TPI1 (triosephosphate isomerase 1)
- PSMA7 (proteasome 20S subunit alpha 7)
- RPLP2 (ribosomal protein lateral stalk subunit P2)
- CA9 (carbonic anhydrase 9)
- TOMM7 (translocase of outer mitochondrial membrane 7)

Set: Oleic acid_SW 1088
Oleic acid perturbation in SW 1088 cell line (Tahoe Therapeutics)
